GSE151588 Ctrl-vs-SRI-37330 Hs Islet
Homo sapiens, Enrichr library Diabetes Perturbations GEO 2022

Study: GSE151588
Set type: genes differentially expressed in disease samples or models against controls
Resource: https://appyters.maayanlab.cloud/#/Gene_Expression_T2D_Signatures

Down-regulated or lower (152):
ACAN, ACOT6, ADCYAP1R1, ALK, ALPP, AMTN, ANO2, BGLAP, BMP7, BRINP2, CALCB, CBLN2, CCL16, CCL8, CD300LB, CD80, CD8A, CDH20, CDK3, CEMIP, CERS3, CHRM2, CHRNB4, CLDN20, CLEC18C,
COL19A1, CR1L, CTAGE6, CXCR3, CYP4A22, DCD, DIO2, DMBX1, DMRTC1, DNTT, DRD5, ERVFRD-1, FCER2, FCN3, FDCSP, FIGNL2, FRMD7, FRMPD2, GABRR3, GALNT4, GHSR, GJA9, GOLGA6D, GREM2, GRIN2A,
GRPR, HTR1A, HTR1E, IBSP, IGFL3, IGSF23, IL2RA, IQCJ-SCHIP1, KCNE5, KCNH1, KCNV2, KIF26B, KRT20, KRT6A, KRT6B, KRT75, LECT2, LIMS4, LRRC53, MAGEA10, MEP1A, MMP8, MS4A6A, MTNR1B, MYCN,
MYOZ2, NEFM, NELL2, NLRP8, NME1-NME2, NOG, NOS2, NPIPB6, NPPC, NR1I3, NXF2, PATE4, PCDH7, PCDHA13, PLEKHG7, PNLIPRP3, POU3F1, POU4F3, PPAN-P2RY11, PPBP, PRH1, PTPRCAP, RAD21L1, RAG2, RGPD4,
RGS7BP, RGSL1, RIMBP3B, RIMS4, RNF17, ROPN1, SLC10A1, SLC13A1, SLC14A1, SLC26A8, SLC2A2, SLC9C2, SMCO1, SNX31, SP7, SPARCL1, SPATA16, SPATA31A7, SPATS1, SPDYE2, SPINK7, SUGCT, SULT1A4, SYNDIG1L, TBC1D3C,
TBC1D3D, TCP11X1, TFF2, TM4SF19, TMED7-TICAM2, TMEFF1, TMEFF2, TMEM239, TMIGD2, TNFSF18, TNN, TP53TG3D, TRIM71, TSHB, TSPAN32, URGCP-MRPS24, WDFY4, WEE2, WFDC5, WNT9B, WSCD2, XCL2, ZNF492, ZNF732, ZNF816-ZNF321P,
ZP2, ZSCAN4
